Organism: Homo sapiens
Source: Enrichr library LINCS L1000 Chem Pert
Set type: genes differentially expressed after treatment with a drug or compound
Resource: https://clue.io/

Up-regulated or higher (77):
- ACTB (actin beta)
- ACTL7A (actin like 7A)
- ADIPOR2 (adiponectin receptor 2)
- AKAP6 (A-kinase anchoring protein 6)
- APAF1 (apoptotic peptidase activating factor 1)
- APEH (acylaminoacyl-peptide hydrolase)
- APOA1 (apolipoprotein A1)
- ASMT (acetylserotonin O-methyltransferase)
- ATG12 (autophagy related 12)
- ATP2C1 (ATPase secretory pathway Ca2+ transporting 1)
- ATP5F1D (ATP synthase F1 subunit delta)
- ATP9A (ATPase phospholipid transporting 9A)
- BBX (BBX high mobility group box domain containing)
- BRAP (BRCA1 associated protein)
- C11orf71 (chromosome 11 open reading frame 71)
- CAPN10 (calpain 10)
- CASP10 (caspase 10)
- CBLL1 (Cbl proto-oncogene like 1)
- CCDC59 (coiled-coil domain containing 59)
- CCND2 (cyclin D2)
- CD3G (CD3 gamma subunit of T-cell receptor complex)
- CHRNG (cholinergic receptor nicotinic gamma subunit)
- CLDN18 (claudin 18)
- CLOCK (clock circadian regulator)
- COL19A1 (collagen type XIX alpha 1 chain)
- COL1A1 (collagen type I alpha 1 chain)
- COL4A3 (collagen type IV alpha 3 chain)
- CREB1 (cAMP responsive element binding protein 1)
- DDX23 (DEAD-box helicase 23)
- DDX27 (DEAD-box helicase 27)
- DHRS12 (dehydrogenase/reductase 12)
- DHX9 (DExH-box helicase 9)
- DLGAP2 (DLG associated protein 2)
- DPT (dermatopontin)
- ELP4 (elongator acetyltransferase complex subunit 4)
- ETAA1 (ETAA1 activator of ATR kinase)
- FPGS (folylpolyglutamate synthase)
- FRS2 (fibroblast growth factor receptor substrate 2)
- GLI2 (GLI family zinc finger 2)
- GNAI3 (G protein subunit alpha i3)
- GPER1 (G protein-coupled estrogen receptor 1)
- H2BC21 (H2B clustered histone 21)
- HEATR1 (HEAT repeat containing 1)
- HEMK1 (HemK methyltransferase 1, mitochondrial release factors N(5)-glutamine)
- HERC5 (HECT and RLD domain containing E3 ubiquitin protein ligase 5)
- HNRNPL (heterogeneous nuclear ribonucleoprotein L)
- HTR2C (5-hydroxytryptamine receptor 2C)
- HTR3A (5-hydroxytryptamine receptor 3A)
- HTR5A (5-hydroxytryptamine receptor 5A)
- IKBKB (inhibitor of nuclear factor kappa B kinase subunit beta)
- INPP5D (inositol polyphosphate-5-phosphatase D)
- ISL1 (ISL LIM homeobox 1)
- KIAA0753 (KIAA0753)
- KIF25 (kinesin family member 25)
- KIF2C (kinesin family member 2C)
- KLF3-AS1 (KLF3 antisense RNA 1)
- KRT84 (keratin 84)
- LDB1 (LIM domain binding 1)
- NRG2 (neuregulin 2)
- NRSN2 (neurensin 2)
- NRTN (neurturin)
- PGGHG (protein-glucosylgalactosylhydroxylysine glucosidase)
- PIK3R3 (phosphoinositide-3-kinase regulatory subunit 3)
- PRCP (prolylcarboxypeptidase)
- PROS1 (protein S)
- PTK2B (protein tyrosine kinase 2 beta)
- PTPRF (protein tyrosine phosphatase receptor type F)
- PWP1 (PWP1 homolog, endonuclein)
- RBM6 (RNA binding motif protein 6)
- STAT1 (signal transducer and activator of transcription 1)
- TACC2 (transforming acidic coiled-coil containing protein 2)
- UBR5 (ubiquitin protein ligase E3 component n-recognin 5)
- UTP25 (UTP25 small subunit processome component)
- WIPI1 (WD repeat domain, phosphoinositide interacting 1)
- ZNF821 (zinc finger protein 821)
- ZNF83 (zinc finger protein 83)
- ZWILCH (zwilch kinetochore protein)

Down-regulated or lower (93):
- GAPDH (glyceraldehyde-3-phosphate dehydrogenase)
- REEP4 (receptor accessory protein 4)
- BAHCC1 (BAH domain and coiled-coil containing 1)
- ELAVL4 (ELAV like RNA binding protein 4)
- APBB2 (amyloid beta precursor protein binding family B member 2)
- TMEM97 (transmembrane protein 97)
- ITCH (itchy E3 ubiquitin protein ligase)
- CASKIN2 (CASK interacting protein 2)
- PLXNA1 (plexin A1)
- NR3C1 (nuclear receptor subfamily 3 group C member 1)
- SNAPC3 (small nuclear RNA activating complex polypeptide 3)
- IQCC (IQ motif containing C)
- HLTF (helicase like transcription factor)
- CCL18 (C-C motif chemokine ligand 18)
- NRG1 (neuregulin 1)
- JMJD7 (jumonji domain containing 7)
- CMAS (cytidine monophosphate N-acetylneuraminic acid synthetase)
- PTPRJ (protein tyrosine phosphatase receptor type J)
- RFPL2 (ret finger protein like 2)
- CDC42SE1 (CDC42 small effector 1)
- SRC (SRC proto-oncogene, non-receptor tyrosine kinase)
- AKTIP (AKT interacting protein)
- KLHL22 (kelch like family member 22)
- TBC1D1 (TBC1 domain family member 1)
- TCP10L3 (t-complex 10 like 3 (pseudogene))
- DNPH1 (2'-deoxynucleoside 5'-phosphate N-hydrolase 1)
- MAN2B1 (mannosidase alpha class 2B member 1)
- MCTP1 (multiple C2 and transmembrane domain containing 1)
- ANAPC5 (anaphase promoting complex subunit 5)
- CREBBP (CREB binding lysine acetyltransferase)
- ADCK2 (aarF domain containing kinase 2)
- BSPRY (B-box and SPRY domain containing)
- SLC29A1 (solute carrier family 29 member 1 (Augustine blood group))
- ANGPT2 (angiopoietin 2)
- BEX4 (brain expressed X-linked 4)
- ITGB3BP (integrin subunit beta 3 binding protein)
- HSPH1 (heat shock protein family H (Hsp110) member 1)
- LIG3 (DNA ligase 3)
- KLHL21 (kelch like family member 21)
- TNIP1 (TNFAIP3 interacting protein 1)
- KNOP1 (lysine rich nucleolar protein 1)
- ANK2 (ankyrin 2)
- CCHCR1 (coiled-coil alpha-helical rod protein 1)
- SPINK2 (serine peptidase inhibitor Kazal type 2)
- DYRK2 (dual specificity tyrosine phosphorylation regulated kinase 2)
- ITSN1 (intersectin 1)
- LINC01565 (long independently transcribed non-coding RNA 1565)
- DDO (D-aspartate oxidase)
- PLSCR2 (phospholipid scramblase 2)
- NPEPL1 (aminopeptidase like 1)
- RPP38 (ribonuclease P/MRP subunit p38)
- MELK (maternal embryonic leucine zipper kinase)
- DDX28 (DEAD-box helicase 28)
- BNC2 (basonuclin zinc finger protein 2)
- ADH5 (alcohol dehydrogenase 5 (class III), chi polypeptide)
- VAMP3 (vesicle associated membrane protein 3)
- SOX11 (SRY-box transcription factor 11)
- CHD7 (chromodomain helicase DNA binding protein 7)
- COBLL1 (cordon-bleu WH2 repeat protein like 1)
- CD82 (CD82 molecule)
- TAX1BP3 (Tax1 binding protein 3)
- AURKA (aurora kinase A)
- RREB1 (ras responsive element binding protein 1)
- TM4SF1 (transmembrane 4 L six family member 1)
- GDI2 (GDP dissociation inhibitor 2)
- RPL18 (ribosomal protein L18)
- ZNF586 (zinc finger protein 586)
- RPA1 (replication protein A1)
- PIH1D1 (PIH1 domain containing 1)
- MPP3 (MAGUK p55 scaffold protein 3)
- DNMT1 (DNA methyltransferase 1)
- DPY19L2P2 (DPY19L2 pseudogene 2)
- PSMC6 (proteasome 26S subunit, ATPase 6)
- SSTR3 (somatostatin receptor 3)
- H4C4 (H4 clustered histone 4)
- CORO1A (coronin 1A)
- KRT8P12 (keratin 8 pseudogene 12)
- MOB1A (MOB kinase activator 1A)
- RASA1 (RAS p21 protein activator 1)
- FKBP4 (FKBP prolyl isomerase 4)
- BBIP1 (BBSome interacting protein 1)
- CEP135 (centrosomal protein 135)
- IPO9 (importin 9)
- CYLD (CYLD lysine 63 deubiquitinase)
- CADM3 (cell adhesion molecule 3)
- CANT1 (calcium activated nucleotidase 1)
- SMYD3 (SET and MYND domain containing 3)
- NREP (neuronal regeneration related protein)
- ING1 (inhibitor of growth family member 1)
- EED (embryonic ectoderm development)
- NFIB (nuclear factor I B)
- HLF (HLF transcription factor, PAR bZIP family member)
- PPP1R14B (protein phosphatase 1 regulatory inhibitor subunit 14B)

Gene set: CPC006 NCIH2073 6H-BRD-K12184916-0.63
